A549 ANACARDIC ACID 10UM 24H
Homo sapiens, Enrichr library Sciplex Drug Perturbation Signatures 2025

Set type: genes differentially expressed after treatment with a drug or compound
Resource: https://jaspar.elixir.no/

Up-regulated or higher (499):
AAK1, ABHD17B, ABR, ABTB3, ACACA, ACLY, ACO2, ACTN4, ACTR2, ADAM15, ADAM9, ADCK1, ADISSP, ADPGK, AFG2A, AFG3L2, AGO1, AGTPBP1, AHNAK2, AKR1B10, AKR1C1, AKR1C2, AKR1C3, ALDH1A1, ALG8,
ANKRD17, ANP32B, ANXA1, ANXA2, AOPEP, APLP2, APMAP, ARB2A, AREG, ARHGAP11B, ARHGAP21, ARHGAP24, ARHGEF7, ARID1A, ARID2, ARPP19, ASCC1, ASPM, ATAD2, ATAD5, ATF7IP2, ATG7, ATIC, ATOX1, ATP11A,
ATP1B1, ATP2B1, ATP5MJ, ATP6AP2, ATXN2, AURKA, BAG3, BCAP31, BICD1, BORCS5, BRAF, BRD7, BRI3BP, BRIP1, BSG, CALD1, CALM1, CALN1, CALR, CALU, CANX, CAPZB, CASP8AP2, CCND1, CCT3,
CCT7, CD109, CD59, CD81, CDC25C, CDC42EP4, CDC50A, CDC6, CDK6, CDKAL1, CDR2L, CEACAM6, CEMIP2, CENPF, CENPK, CENPP, CEP89, CGGBP1, CHCHD10, CHLSN, CIP2A, CLASP1, CLOCK, CLSPN, CLSTN1,
CLU, CNNM2, COP1, COPS3, COX4I1, COX6A1, CPSF3, CPT1A, CRIM1, CRTAP, CTNNB1, CTSD, CUX1, CYB5B, DAG1, DCBLD2, DCLK2, DCP1A, DCTN4, DDOST, DDX54, DENND5B, DHCR7, DHFR, DIAPH3,
DKK1, DNAJC1, DNAJC5, DNM1, DNM2, DNMT1, DPP8, DSPP, DST, DTL, DVL2, DYNC1H1, EEA1, EIF2A, EIF3H, EIF4G1, ELK4, EMC10, ENO1, ENTPD6, EPB41L1, EPHX1, EPRS1, ERC2, ERCC1,
EREG, ESYT2, ETFA, EVI5, EYA4, FADS2, FAM120C, FAM168B, FANCA, FASN, FAT1, FBXL18, FBXO34, FLRT3, FOXM1, FTH1, FTL, GAN, GAPDH, GATAD2B, GDE1, GKAP1, GLIS3, GOLGA2, GPRC5A,
GPX2, GTF3C1, HACD3, HDAC4, HERC4, HINT1, HIP1, HMG20A, HMGCS1, HMMR, HNRNPC, HSD17B12, HSP90AA1, HSP90B1, HSPA5, HSPH1, HUWE1, ICMT, ID1, IER2, IMMP1L, IMMP2L, IMMT, IPMK, IQGAP1,
IREB2, ITGA2, ITGA6, ITGAV, ITGB1, JUP, KDELR1, KIAA0319, KIAA1549, KIAA1958, KIDINS220, KIF20B, KIF4A, KMT2E, KRT18, KRT8, KRT81, KTN1, LAMP1, LARS1, LCMT1, LCOR, LDLR, LIN9, LITAF,
LMNA, LRIF1, LRRFIP1, MAP1B, MAP2K1, MAP3K14, MAP3K20, MAP3K21, MAP4, MAP7, MARCHF7, MBOAT2, MBOAT7, MCM8, MEF2A, METTL2A, MFGE8, MGAT5, MGST1, MIGA1, MINK1, MKI67, MLEC, MMAB, MOGAT1,
MORC4, MPDU1, MRPL37, MTDH, MTHFD1, MUSK, MYADM, MYCBP2, NACA, NAP1L1, NCAPD2, NCKAP5, NCLN, NCOA3, NCOR2, NDUFS4, NDUFS5, NEBL, NEIL3, NFE2L1, NFX1, NHERF1, NOP56, NOTCH3, NPAS2,
NPAT, NPM1, NQO1, NRCAM, NRDC, NSD2, NTRK3, NUDCD1, NUP205, NXPE3, ORMDL2, OTUD7B, PAICS, PAIP2, PARD6B, PARG, PARN, PCBD1, PCYOX1, PDCD11, PDE3A, PDE4B, PDHX, PDZD8, PHF12,
PIGU, PIKFYVE, PITPNA, PKM, PLEC, PLP2, PLPP1, PLPP2, POLR2E, POTEF, PPA1, PPIA, PPIB, PPP1R10, PRDM2, PRELID1, PRIM2, PRKDC, PRMT3, PRPF40A, PRPF6, PRRC2C, PSMA5, PSMC4, PTMS,
PTP4A2, PTPN11, PTPRF, PTTG1IP, QKI, RAB10, RACK1, RAD51B, RANBP10, RBFOX2, RBL1, RBM12, RBM17, RC3H1, RDX, RECQL, RETSAT, RFWD3, RHOC, RHOT1, RIOK3, RNF149, RNF4, RNF43, ROCK2,
RPL10A, RPL23A, RPL32, RPL35, RPL6, RPL8, RPLP0, RPLP1, RPLP2, RPS12, RPS13, RPS19, RPS21, RPS23, RPS3, RPS6KA3, RRBP1, RTN4, S100A6, SBF2, SBNO1, SCAF8, SCAP, SCD, SDC1,
SEL1L, SEMA4G, SFTPA2, SIK3, SIPA1L1, SKP1, SLC12A2, SLC29A2, SLC2A1, SLC35F5, SLC35F6, SLC3A2, SLC67A1, SLC7A11, SLC7A5, SLC7A7, SLMAP, SMAD6, SMARCA1, SMARCC2, SMC3, SMC4, SMC6, SMG1, SNF8,
SNRNP200, SNRPA, SNRPD2, SOCS6, SP3, SPATA17, SPC25, SPSB1, SPTBN1, SRGAP2, SRGAP2B, SRP72, SSH2, STAT6, STIL, STK24, SUGP2, SUZ12, SYNJ2, SYT1, TACC1, TATDN1, TBC1D5, TCF7L2, TEAD1,
TFAP2A, TGFBR3, TGOLN2, THADA, THAP12, TKT, TMBIM6, TMCC1, TMEM135, TMEM156, TMEM87A, TMEM97, TMPO, TMX1, TNFRSF10A, TNPO1, TOB1, TOM1L1, TOMM20, TOP2A, TOPORS, TP53, TPM2, TPM3, TPM4,
TRAPPC10, TRIM24, TRIM27, TTC7A, TUBB, TUFM, TUT7, UBAC2, UBASH3B, UBE2E1, UBE2H, UBE2J2, UBE2O, UBE2R2, UBXN4, UGDH, UNC45A, UQCRC1, USO1, USP54, UTRN, VCL, VDAC2, VGLL4, VKORC1,
VPS35, VPS72, VRK1, WASF2, WBP4, WWOX, WWTR1, XPO7, XRCC2, XRN1, YLPM1, YWHAB, YWHAE, ZC3H3, ZDHHC9, ZFR, ZMPSTE24, ZNF106, ZNF532, ZNF75A, ZNF789, ZNF791, ZNRF2, ZZEF1

Down-regulated or lower (499):
ABCC3, ABCC4, ABCD3, ACBD6, ACIN1, ACOT7, ACTG1, ACVR1, ACYP2, ADAMTS10, ADD2, ADNP, AEBP2, AGO3, AHCYL2, AHI1, AKT3, ALCAM, ANK3, ANKFY1, ANKRD44, ANP32A, ANXA13, AP1G1, AP2A2,
AP3B1, APBB2, APTX, ARHGAP12, ARHGAP26, ARHGEF28, ARIH1, ASAP1, ASH1L, ATE1, ATG10, ATG4B, ATOSA, ATP2A2, ATP9A, ATRN, AXL, B3GALNT2, BAZ1B, BAZ2B, BCL11B, BICC1, BIRC6, BLVRB, BMPR1B,
BPTF, BRWD3, BTG1, CACNA1D, CACNA2D1, CACNG8, CAMK1D, CAMKMT, CAPZA2, CASC3, CATSPERB, CAVIN1, CCDC125, CCDC88A, CCNI, CCSER2, CD63, CDC42BPA, CDC73, CDK13, CFLAR, CHD9, CHORDC1, CHPT1, CLIP1,
CLIP2, CLIP4, CLMN, CMIP, CMTM4, CNKSR3, CNPY2, CNTN1, CNTNAP3, CNTNAP3B, COL4A4, COL4A5, COMMD1, CORO2A, CP, CPLANE1, CREB3L2, CRK, CSGALNACT1, CSTPP1, CTBP2, CTDSPL, CTSA, CUEDC1, CUL5,
CYP2S1, DAD1, DAPK1, DBF4B, DCAF10, DCAF5, DCAF7, DDB1, DENND1A, DENND4A, DHRS3, DHX33, DIP2C, DIS3L2, DNAAF9, DNAH14, DNAJC16, DNAJC7, DSTN, DTD1, DTNB, DUSP4, DYM, ECPAS, EDN1,
EEIG1, EFNA5, EGLN1, EHBP1, EIF2AK2, EIF3A, EIF3L, ELF2, ELL2, ELOF1, ENSA, EPC2, EPS8, EXOC4, EXT1, FAF2, FAM107B, FAM193A, FAM20B, FBXL17, FBXL7, FCGBP, FGB, FGFR1, FHIT,
FLVCR1, FMNL2, FNBP1, FNDC3A, FNDC3B, FOSL1, FOXP1, FRMD3, FRMD4A, FSTL4, GALK2, GALM, GAPVD1, GBE1, GCC2, GCLM, GFPT1, GGA3, GIGYF2, GK5, GMDS, GOLGA8B, GOLPH3L, GPATCH8, GPC6,
GRB2, GSPT1, GSR, GTF2F2, GULP1, H1-10, HDAC8, HDGFL3, HERC1, HGSNAT, HIBADH, HLCS, HM13, HMBOX1, HNRNPA3, HNRNPL, HNRNPR, HNRNPUL1, HPGD, HSP90AB1, HSPB1, IGF1R, IGF2BP3, IGSF11, INO80,
INVS, IP6K1, ITCH, ITGA3, ITPR2, JARID2, JMJD1C, KANSL1, KATNBL1, KCNT2, KDM3B, KDM4C, KDM7A, KIF13A, KLHDC10, KMT5B, KPNA6, KYNU, LARP1B, LDLRAD4, LGALS12, LINGO2, LLGL2, LMBR1, LPGAT1,
LPIN1, LPP, LRMDA, LRPPRC, LRSAM1, LTBP1, LUC7L, LUC7L3, MAGI2, MAP3K5, MAP4K3, MAP4K4, MAPK1, MARK3, MCU, MDN1, MED13, MEGF9, METTL16, MFSD11, MGA, MIA2, MIS18BP1, MISP, MKLN1,
MLLT3, MLPH, MMS19, MNAT1, MON2, MORF4L1, MORF4L2, MPHOSPH9, MPP3, MRPL13, MSH3, MTFMT, MTMR12, MTUS1, MUC5AC, MUC5B, MYO18A, MYO1D, MYO1E, N4BP2L2, NAA38, NBEAL1, NBPF15, NCOA1, NCOA2,
NCOA6, NFAT5, NFATC2IP, NINL, NLGN4Y, NR3C1, NR4A2, NRG1, NRP1, NSD3, NSMCE2, NTN4, NUDCD3, OGA, OPHN1, OSBPL8, OSBPL9, PALLD, PAPPA, PAPSS2, PARD3, PARD3B, PARP4, PCBD2, PCBP2,
PCCA, PCDH9, PCDHB16, PCED1B, PDE10A, PDE4D, PDE6D, PDE7A, PDE8A, PDGFD, PDLIM5, PDXK, PFKFB3, PFN1, PHF14, PHF21A, PHKB, PHLDB2, PHLPP1, PIAS1, PIK3CB, PLAA, PLCB1, PLCB4, PLEKHA5,
PMEPA1, PMM2, PNPT1, POGZ, POLR1B, PPM1B, PPP1R12A, PPP3CB, PPP4R3B, PRELID2, PRKAA1, PRKCA, PRKCSH, PRKN, PSEN1, PSMD8, PTEN, PTGR1, PTK2, PTPN12, PTPN2, PTPRA, PTPRK, PUM2, QSER1,
R3HDM1, RAB11FIP3, RAB1A, RAB3GAP1, RAB3GAP2, RAB6A, RABEPK, RABGAP1, RAP1B, RAPH1, RBFOX3, RBM14-RBM4, RBM3, RBM39, RBM6, RBMS1, RBPMS, RCN1, RCOR1, RHPN2, RIC8B, RICTOR, RNASE3, RNF111, RNF130,
RNF19A, RNF213, ROBO1, ROCK1, RPL13A, RPS11, RPS2, RPS24, RPS8, RREB1, RSRC1, RTF2, SCAPER, SCARA3, SCMH1, SDCCAG8, SEL1L3, SERINC3, SESTD1, SETBP1, SETX, SH3D19, SH3KBP1, SHANK2, SIN3A,
SLC16A3, SLC16A4, SLC17A5, SLC20A2, SLC23A1, SLC2A3, SLC35F3, SMAD2, SMC5, SMG6, SMIM44, SND1, SOS1, SPECC1, SQSTM1, SREBF2, SRRM2, STRN3, STX5, STX8, STXBP5, SUMF1, TACC2, TAOK3, TASOR2,
TBC1D8, TBX18, TCF12, TET3, TFPI, TGFBR2, THSD4, THSD7A, TJP1, TLK1, TLK2, TLN1, TMC5, TMEM120B, TMEM165, TMOD3, TMTC2, TNFRSF21, TNRC18, TNRC6B, TNS3, TNS4, TOGARAM1, TOP6BL, TP63,
TPM1, TRAPPC9, TRERF1, TRIM37, TRIO, TRPM7, TTC28, TUT4, UBAP1, UBC, UBE2E3, UBE2K, UBE3C, UBL4A, UGGT2, UNC13B, UPF3B, URI1, USP3, USP32, USP36, USP53, VEZT, VPS13B, VPS13D,
VPS53, VRK2, VTA1, WDR41, WDR44, WDR72, WRN, WWC1, WWC2, YAP1, YME1L1, YY1AP1, ZBTB20, ZC3H7B, ZCCHC7, ZFAND6, ZFHX3, ZKSCAN1, ZMYM4, ZNF207, ZNF331, ZNF638, ZNF644, ZZZ3
